Organism: Homo sapiens
Source: Enrichr library LINCS L1000 Chem Pert
Set type: genes differentially expressed after treatment with a drug or compound
Resource: https://clue.io/

Up-regulated or higher (61):
DDX18 ZZEF1 IL21R ASIC2 SPACA9 CASKIN2 PMM2 EP300 DYRK1B CALM1 ANKRD12 TBC1D1 CAPRIN1 PTK2B SH3BP5 ATRAID FBXO24 CAPG NOC2L RNF34 RABL6 PKP3 ANXA2P1 CHD1L ERBB3
SMC1A SYNGR3 CCR9 ERGIC3 GAPDH CHD5 ADH5 KBTBD2 BNC2 ABCB6 CD81 AASS EDEM3 ETV2 IL17RC CLCN3 DNMT3L RPAP1 HNRNPH2 UBQLN2 INVS LOXL1 CALCRL DRD1 APEH
FDFT1 BAP1 CLN3 AKAP9 MBNL2 KRT12 ENDOU INPP5D CCDC106 KSR1 DERA

Down-regulated or lower (53):
AHCYL2, ALDH6A1, ARHGAP33, ARHGAP35, ARL6IP4, ATP2A3, ATP6V1D, ATP8B2, BCAT1, BEX4, CD68, CDC23, CDHR5, CIB2, CLEC5A, CLEC7A, CRYBB1, CUL9, DBP, DEGS1, DNAJA2, DUSP3, EIF5A, FBRS, FGA,
FLAD1, GOLGB1, HBB, IGFBP1, IKBKB, ITFG1, ITIH4, JMJD6, KIFBP, KYAT3, LRRC41, NAV2, NET1, NRG1, PKIG, RAB27A, SATB1, STAT5B, TBC1D31, TGFBR2, TIMM17B, TSR3, WDR83OS, WIPF2, ZNF83,
ZNF862, ZWILCH, ZWINT

Gene set: CPC012 MCF7 24H-BRD-K86472598-10.0
